Gene set: HOXB13
Species: Homo sapiens
Database: Harmonizome dataset LINCS L1000 CMAP CRISPR Knockout Consensus Signatures
Description: homeobox B13. This gene encodes a transcription factor that belongs to the homeobox gene family. Genes of this family are highly conserved among vertebrates and essential for vertebrate embryonic development. This gene has been implicated to play a role in fetal skin development and cutaneous regeneration. In mice, a similar gene was shown to exhibit temporal and spatial colinearity in the main body axis of the embryo, but was not expressed in the secondary axes, which suggests functions in body patterning along the axis. This gene and other HOXB genes form a gene cluster at chromosome the 17q21-22 region. [provided by RefSeq, Jul 2008] (NCBI Entrez Gene Database, 10481)
Link: https://ncbi.nlm.nih.gov/gene/10481
Set type: gene perturbation
Association: gene-gene associations by differential expression of gene A following perturbation of gene B
Measurement: gene expression by L1000 assay

Increased expression (249):
MAP7, SPOCK1, IFI27, ANXA3, HTATIP2, ID1, RRAGA, S100P, PERP, NOTCH2, TUFT1, CLIC3, HSPB1, STXBP2, KANK1, NOTCH2NLA, COQ8A, S100A10, ISG20, TPD52, S100A11, IL32, HSPB8, BMP4, MERTK,
CXCL14, APOD, KRT8, SLC19A2, NNMT, RHOB, LGALS3BP, PHACTR2, TCTA, TMEM176B, LPIN1, QPCT, KRT20, SERPINA1, SMPDL3A, ZBTB38, PALLD, AKR1B10, PTCH1, ECM1, TNS3, CXCL10, HSPA2, GRIA2, GCH1,
C1S, CXCL11, FAM50A, ABLIM1, UBB, IGF2BP3, KRT18, ETS2, SPRED2, CXCL13, GLOD4, DST, SLC39A14, CXCL9, DMTF1, CDCA4, UGT8, NUDT9, CYTH1, PRKCZ, DKK1, FNDC3B, SFRP1, GOLM1, SLC38A1,
PDGFC, ACSL1, TFF1, ACE2, LAMB1, CRISPLD2, PIK3C2B, TFF3, DUSP5, HECA, SLC75A1, RELB, CEMIP2, GPRC5A, HMGCS1, KLF6, ALCAM, RND3, WDR45, CD55, TEX10, HGD, AREG, MALL, H2BC12,
CCNA2, PTPRD, CEACAM6, RBMS1, AMACR, FGF13, DYNLL1, MT1X, LOXL1, CST1, SLC31A2, DNAJB2, IL13RA2, SPAG1, SLC27A2, COL4A1, HMOX1, COL15A1, CKS2, CD163, TUG1, H2BC5, PLXNC1, MTCL1, PDZK1,
TPBG, CCNG2, PSEN1, MICAL2, SLC35A3, GGT1, CHGB, CDKN1A, TDRD7, ECPAS, QDPR, TPSAB1, IGF2R, MAP3K5, SEMA4D, CPD, UPF3A, CDH17, SHTN1, ESRP1, RANBP2, TP53I3, EPB41L3, CHN1, AHNAK,
SLC30A1, LAMP1, CEL, HOXB6, INPP4B, TBC1D9B, CD151, PAWR, AIM2, DIO2, CLDND1, FABP1, SPINK2, ZDHHC11, TCF7L2, ZNF638, PLOD2, IL18, RRAGC, ALDH3A1, IL6, FBN2, ATP8A1, WIPI1, CTBP2,
MXRA5, HOPX, NDNF, LSM5, TMPRSS11E, RBM34, ADGRG6, GNAS, MGLL, DSP, ACAT1, MATN2, CALML5, KLF4, MCOLN1, NKX2-1, VLDLR, STC1, SEPTIN10, TMEM176A, WDR13, TSPAN4, PLA1A, RAD23B, LSS,
POF1B, TXNIP, TJP2, PLPP2, EPCAM, PNISR, ZNF281, SPARCL1, CTSB, MSX1, SLCO4A1, CDK8, CRIP1, PAGE4, MLLT3, SLCO1B3, DLG1, FBLN2, CD99, ACSL5, SEC62, ARID4B, PTER, NAT1, ABCB1,
STAT1, PHIP, ANKRD10, CCL19, TIPARP, SLC67A1, PSAP, AMOTL2, WEE1, ABCA12, GEM, MPRIP, SLTM, MARCKS, RBM47, NPC1, SPRR2B, MAGEB2, ELAPOR1, CPB1, EPB41L4B, DRAM1, RHOBTB3, PNN

Decreased expression (250):
SSBP2, WDR7, PRKAR2B, CHI3L1, PEG3, LCP1, TIMM22, LPAR6, PLK1, TMT1A, CASP2, CYP4B1, RGCC, DOK5, FST, CD52, ST6GAL1, CSTA, DPYD, CP, TRIB2, ADORA2B, SOX9, NRN1, COG7,
ZFPM2, IL1RN, F3, ARHGEF6, DDX11, CTNNAL1, RASGRP1, IDH2, HTRA1, FKBP1B, S100A8, AKAP8, CALR, CDKN2C, SRGN, KRT13, APOBEC3G, C7, ASS1, MGP, DHRS3, PEG10, FCGR2B, ARID4A, ITM2A,
SUSD4, TPM4, SERPINF1, SSR3, NMU, AK4, CYP1B1, COX7A1, KCTD12, ATP2B2, S100B, UROD, RGL1, CDK14, FOXG1, S100A9, HNRNPL, NME5, FCGBP, RPA3, EPB41L1, NPIPB3, GSTM3, ASH2L, ATP1A1,
DMD, MUC5AC, KLHDC3, FAM234B, GABRP, ANPEP, DOCK4, LTF, IGLL1, UCHL1, SERPINA3, LEPR, IGFBP5, TMEM231, MMP10, PALMD, NDP, IL17RB, PHACTR1, CLEC10A, LDB2, SLPI, FHOD3, C1orf54, TMEM47,
AUTS2, HLA-DQA1, ZIC1, IRAK3, CLEC4A, PPP1R1A, EFHC2, SSPN, BCHE, NDRG2, ARHGAP15, LSM2, CD1C, BHLHE41, CX3CR1, LCN2, TXNL1, LAMP3, POLE2, ICAM2, RTN2, ENC1, FCER1A, MAGEH1, CX3CL1,
ZNF423, NREP, HCRT, BPIFA1, RNF125, MMP12, CS, ALDH1A2, NDUFA6, ROGDI, RAMP1, SALL2, ISYNA1, GET1, DCAF16, EMX2, LGALS13, BICD1, EFNB3, COL1A2, MLF1, SH2B3, ADK, NDUFAB1, SCRG1,
MRPS16, TIPRL, SHB, RNF138, EFNA5, ZNF331, ID4, PDLIM4, RTN1, CYTL1, ZNF652, LYPD1, RCBTB2, CCR5, MAMLD1, KRT15, SLC4A4, TMSB15A, HS3ST2, GBE1, EIF2S3, AKAP12, EGR2, PPP3CB, ADO,
METRN, CFI, GUCY2C, SMARCD3, SCGB2A1, SOBP, CRABP2, GPM6B, BCAT2, TGIF2, STAT5B, JCAD, CARMIL1, SERPINB9, CYB5A, IER3IP1, BTK, CLEC7A, PRDX2, SV2A, MAOB, COXFA4L2, ZCCHC2, CTSD, ARRB2,
SPON1, DNAJA3, BCL11A, CDC42EP4, ADAMTS3, CHST1, AK5, EFEMP1, PLBD1, ITGA4, MAN1C1, MNDA, EPHX1, BAMBI, ZFP36L1, AGPAT1, SLC25A5, PAM16, CTDSPL, S100A2, MUC16, TLR5, TAL1, PRPS1, CBS,
PROM1, PTPRZ1, PRKACA, PTK2, ACTG2, PPBP, G0S2, FLRT3, NRGN, STAT5A, TMBIM4, PLN, ASRGL1, FMO3, BIRC5, RELN, ITGB3, DIRAS3, CCDC69, PITX3, FBL, ERAP1, PLP1, CD1A, PTPRO
